Organism: Homo sapiens
Source: Enrichr library RummaGEO DrugPerturbations 2025
Set type: genes differentially expressed after treatment with a drug or compound
Resource: https://rummageo.com/

Up-regulated or higher (881):
IL7R, GABRG1, PARP14, SRC, PEMT, DENND11, THOC6, FGFR2, KCNA6, ADARB2, STXBP1, HIVEP2, IMPDH2, KCNJ12, ZSCAN1, FBXO21, PDCD11, ZNF726, H2AC6, SYNPO, MRPL32, ZNF428, CXCR4, COBL, F12,
TCF7L2, ZSCAN2, NOC3L, DDX39B, CUEDC2, ATP5MK, SLC25A6, ZKSCAN2, MED31, PHB2, CLCN2, RPS20, PACSIN3, GALNT14, MRM3, CD58, RPL34, RPL15, UNC5D, GPR65, TERT, S1PR4, SLC5A6, SYT1, INSIG1,
TEX19, FGF9, MTCL1, SYT7, NCKAP5, GTSF1L, FAM117A, RPL23A, RPL9, POLR2A, MAP9, GSTP1, ID3, KIAA1549, MPDU1, FCRLA, AFDN, IRX2, CAPN14, NOP2, TRMT61A, RPL35A, GDNF, COL5A1, AMN,
HIP1R, PARD6G, GOLT1A, COL27A1, SIRT1, BTN3A1, DOCK9, HYAL2, COL4A1, HLA-DOA, PSME2, PEPD, SLC12A5, NR1D1, PLA2G6, SLAMF1, CHD4, CD19, PHEX, PRKX, PSME1, IGSF3, ASMTL, RPS8, GPR155,
OAT, SNRPB, PODXL, CRACR2A, NOP53, LY6E, LCN10, NACA, TMEM273, HINT1, RPL32, TAF4B, SLC27A5, RPS11, PIK3R3, H3C7, ANXA7, ABCF2, GATA3, PRPF31, PSMC4, SLAIN1, TRMT9B, ACOT7, NPM3,
GPR161, ATRNL1, NME1, SURF2, NEU3, SDK2, HLA-E, ZNF329, HERC5, MEX3A, EIF3G, SBK1, ZNF418, THPO, VAMP2, RBM4, RPL6, SMIM26, SPINDOC, SPARC, VARS2, TULP3, ESF1, RPL17-C18orf32, SYNE2,
C21orf91, YPEL4, VTCN1, FBXW8, SLCO5A1, NCOA5, TMEM243, MAGED1, UBA52, THAP9, RDH11, PIP5K1A, CAPN9, TSR3, SLIT2, RPS28, RAB11FIP4, NDUFA11, GREB1, ALDOC, NANOS3, SPATA13, PKIA, DKK1, C4orf50,
MIS12, FAM81A, TNFRSF13C, TBCB, CRYBG2, HLA-DRA, MTAP, GRAP, RIC1, FUNDC1, ENO2, BRMS1L, L3MBTL4, CFAP73, LLGL1, ECI1, RASIP1, VIM, ARIH2, RPL22, ARHGAP5, TFDP2, DNMBP, CD59, RGMB,
LPIN1, LIPE, COL4A2, JUP, CHD3, ALDH1A1, RPL41, MICB, DNPEP, SNCB, MYRIP, NECTIN1, NTN1, PANK1, PRDX1, DRG2, PFAS, ZNF358, EPC1, WDR6, CASC3, AXIN2, RPL22L1, H1-10, ZFP36L1,
RPL23, DOCK1, SAMD8, GPLD1, CCNB1IP1, SNX5, PRR5, PRAF2, ZNF280C, GBP4, SMARCD1, GPAM, RPL26, ARL14EP, ZNF33A, NMT2, EEF1G, GTPBP4, MAP1B, NECAP1, CD48, ANGPTL2, LGI2, SLC29A2, PDE8A,
KIF13A, SRSF7, ADGRL1, ATP2B4, STAP2, GRID2IP, GDF11, DLL3, MAGED4B, ENAM, RPL4, SLFN5, CHCHD6, TRMT112, ZNF423, BDH2, CSRP2, FAM167A, ARK2C, METAP1, SUN1, CREM, SEMA6D, PTOV1, CCNJL,
SLC37A3, PCNA, DDX56, ZNF286A, PLEKHA1, MTHFD2, RAB39B, MTSS2, SCARF1, ZNF714, DHX37, SAMD4A, ADGRB2, MEGF11, RPL18A, RPS2, SNX25, PFKFB3, SPTAN1, SRMS, ATG4D, EMD, C10orf71, TMSB10, GABARAP,
KLHL14, TNRC6A, TMEM132A, FADS2, GSDME, UBFD1, CASK, RPL7, NAA38, MCCC2, NHERF2, ZNF625, CNDP2, KIF3A, C1QL4, CD74, WFS1, ZIK1, MRPL39, DESI2, SPEG, RPS4X, CACNA1H, PHGDH, GPR19,
ZNF33B, GRIK3, RPL7A, PRMT1, TPST1, PDLIM1, SHLD1, TMEM256, ATF4, CMBL, SLC25A15, SLC2A3, MREG, SOX4, ZNF320, EIF3F, RFTN1, HELLS, CXCL16, ZNF253, ITPA, RPP21, TIFA, KCNJ16, ZNF844,
TMCC3, LIMCH1, RPL37A, ANO2, ATP5F1E, GSPT2, KLHL9, SHF, PSAT1, RASSF10, NHEJ1, RPS23, NT5C3B, ECSIT, RASGRP1, RPL27, IL24, CNN3, PANK2, ZNF486, MMACHC, RPL19, ARNT2, EHD3, RPL13A,
IKZF3, MYH10, MARCKSL1, MDK, MSX1, ENY2, HMHB1, BTN3A3, FMNL3, SOX8, UBB, RPL35, TUBB4A, RSL24D1, POLR1H, RAB34, LRFN2, LIN9, PARP12, PLCG1, TRIB1, MLST8, MYL6B, CTTN, BCL11B,
SLC7A3, KCNJ2, MACROD1, GNG2, ARHGAP23, DBH, PSMB7, SENP2, CAPSL, RPLP0, JADE3, ATAD1, RPL3, LOC102723407, HSPBP1, FBL, AMER1, RPS12, ARHGAP10, FOXA2, PES1, GLTP, RPS3A, RBBP9, CIBAR2,
KDM6A, ZNF485, SARDH, CLUH, FLRT3, ZFP28, PRDX5, TRIM6-TRIM34, PDZRN4, SHANK1, E2F3, RPS4Y1, SCN3A, RABGAP1, ZNF71, PDCD5, RPL5, RRP1B, TBC1D3E, GNL1, NLRP1, PYCR1, TSPAN9, PPIF, TIA1,
OSBPL3, RPL26L1, BCL6, PRDX2, LDB2, MYO5C, STMN3, RRP12, SLC25A4, CTXN1, DHCR7, ANKRD13B, LRP6, PHC1, SMIM29, CHRNA9, RNF122, CAMK2N1, LIMD2, MGAT5B, PRR36, RPS13, SOX7, SLC12A7, TLR3,
ZC3H4, SCD5, PCDHGB2, MYT1L, RPL21, BTN3A2, DIMT1, CHST15, NELL1, ITPR3, SRD5A1, AUTS2, ACADSB, MCM8, SLC6A9, SETMAR, ADAMTS7, EEF1A1, RPS3, SP4, RAB11FIP3, SCN5A, COX4I1, ADGRG1, XKR3,
TIAM1, TSR1, CREB5, ZSCAN18, MZB1, PITRM1, SLC25A25, YARS1, FOXI3, EVC2, STS, ZNF43, PDE6B, ZNF135, KCNG1, TMEM64, CATSPERZ, RACK1, GALNT8, ZKSCAN8, ZNF415, PELI1, MAP1LC3B, ZNF287, PCBP3,
TLNRD1, RADIL, FAM90A12, C3orf52, SPMAP2, ARL9, RPS24, GYPC, NDST1, BPHL, GTF2H4, KCNJ4, ARHGAP42, MED12L, CELSR2, SH2D4B, DGAT2L6, IGLL5, ZAP70, ST13, RPL18, MEX3C, DRAXIN, ZNF829, PRNP,
TESPA1, GAPDH, SRRT, LNP1, MRPS31, FKBP11, TBL1Y, UBE2S, ACOT13, MDM2, SGCB, FBXW7, DCTD, GLDC, VANGL2, SYCE2, ERAP2, ISG15, CCDC50, CAMSAP2, NOL4, MARS1, KBTBD13, ADAMTS10, ACBD6,
PLCL2, NHSL1, DYRK3, MAGED4, RIOK1, CD72, GOLGA6L10, ATP1A3, SYNE1, CALM1, UTP14A, ZNF738, RPS19, NSUN6, DLGAP3, ANO1, ELOVL2, UCHL1, DUSP12, ADARB1, RBM8A, DDX47, MAPK13, TLE2, PLEKHA8,
CYP4A22, BAMBI, FAM169A, TTC24, CYP26A1, HRK, RPS26, LMF1, SUPV3L1, FXR2, FLT1, ZNF260, PELP1, NRG3, ANO8, PPM1A, CPA6, ABCF1, PITPNM2, RBM17, EFNB2, SMIM24, SPX, PRR29, AKAP3,
MYOM2, KANSL2, POU3F3, ZBED3, RPS9, ZNF607, SNRPD2, IDI1, EEF1B2, SNX22, SOX11, PTDSS2, NFATC4, SCD, ZCCHC24, SPTBN2, EIF4A1, TRIM5, RPS16, HES7, H3-3B, NOG, CCNG2, CLIP2, KLHDC9,
ICAM2, RASL12, ARHGAP9, MYO18B, MYLK2, C14orf132, FIS1, ZBTB8A, GLI3, EEF2, ARHGAP29, CEMIP2, ZSCAN16, C1QBP, GLP1R, PRPF38B, FAM86B1, KAZN, PRRT2, ANKRD33B, TP53, NAP1L1, ZNF254, PHYHD1, C12orf57,
ZNF595, UTP25, PTH1R, ZNF677, AKR1A1, ZNF90, SEMA6C, MLLT11, PCDH18, PRMT7, PPM1K, MRPL4, MOK, TTYH2, ZBTB39, ASAP3, ATP5MJ, POLR3A, SEPTIN1, ZNF347, ZNF626, NPY, CCDC124, DDAH2, LMCD1,
RPL29, RPSA, YME1L1, SCG2, RPS6, DMWD, YRDC, TIMM44, TMSB15C, RASEF, KIAA1217, LCN6, ZNF593, NAMPT, NDUFAF5, AEBP1, LTA4H, ZNF256, SPRY4, TBL3, ZNF140, CCDC22, SNRPB2, ACKR5, RASAL1,
FJX1, CARMIL2, GPT2, PER1, PTPRCAP, TUBB3, IFITM1, MYBBP1A, CAPN13, PLSCR3, SMIM10L1, ACTR3B, PM20D1, PSPH, DUSP22, CD9, FGD6, CRTAC1, STON1-GTF2A1L, MBNL2, TYMS, CCM2L, PTK7, CPXM1, SPATS2,
AKR1B1, RPL39, KALRN, EPB41L5, NOTCH3, CDK18, OGA, DYSF, RPL10A, TRIO, CTC1, LCN8, WNK2, TPT1, ZNF681, CD79A, CRB2, LGALS3BP, CACNG6, TMSB15B, GUCY1A1, KLHL25, RASD1, SPAG7, ZCCHC2,
IRX1, VPS37B, ADA, ADCY5, FAM171A2, RPAIN, IDH3B, BRME1, PHF21B, DHX33, TMT1A, ZNF880, CADM4, FAM13A, N4BP3, ARL10, TRIM26, CASP3, H2BC12L, RPRML, MT1G, DUSP15, H2BC12, PACRGL, FBXO41,
SOAT2, CSGALNACT2, ZNF827, TMEM220, PSD2, CCNT1, NIBAN3, PAFAH1B3, SH3BP4, TUBA1A, HLA-DPA1, TRIM71, NUDT5, VASH2, CYFIP2, SOD1, ZNF544, NOL3, GLUL, FLNA, RPS14, ACSF2, GPER1, AQP5, NOP56,
CCN2, CSNK1E, BMS1, LSR, GPSM1, PCK2, AFMID, RAPGEF5, GARS1, RPS5, MS4A1, SHMT2, MMP11, USP9Y, ZNF501, SLX9, ZNF568, ZNF462, VAMP5, LGR6, TRIM37, CCSER2, EFNB3, DNAAF3, ADAD2,
ZCCHC18, GRIK5, RPLP1, ZNF654, DTX1, RPP30, PITPNA, MTA2, SARS1, BTNL9, KIRREL1, FAM162A, RPL14, HLA-A, XPNPEP2, AFAP1L2, HLA-DRB3, SIPA1L1, PFKM, ZBED2, STN1, TIMM8B, DNAJC12, LHX4, SRSF6,
CBX2, ZNF493, EFEMP1, RPS7, GRIA1, TCERG1L

Down-regulated or lower (1066):
STX7, DOCK5, PRKCD, SLC16A9, SERPINH1, KCTD12, CAMKV, PTX3, TMEM200A, RAB4A, FCGR2A, SIX1, NT5DC1, PDGFD, FBN2, IRAK3, ANXA8L1, GPC5, SLC22A15, RSPO3, GSN, CDK20, LINC02798, CNTNAP3C, NOTCH2NLR,
ARHGAP27, ASB12, VAT1, UAP1L1, FKBP9, KIR2DL4, CSF1R, C6orf120, CNTNAP3B, OLIG1, LYRM2, GAPT, SSPN, SIX2, HOXB4, STIM1, PNCK, ST14, VPS37C, RTL8C, CNIH4, DZANK1, ACVR1C, BHLHE22, CST3,
PAPLN, MID2, GOLGA8K, ACE, CNTRL, SHOX2, YOD1, ECSCR, ECHDC2, TCEAL6, SHROOM2, COL8A2, CPT2, TRIM58, RUBCNL, CHCT1, THSD7A, TES, HACD4, ANXA5, RET, OGFRL1, LIPN, EIF4E3, CPE,
FTL, RFX2, RAB3C, CCDC71, MTMR9, SSH3, CXXC1, LILRA1, REXO5, MAGED4, CHAMP1, PTPN7, ETV1, PCDHB5, PRKCB, YAP1, RUNX2, PRCP, MAFG, SCUBE1, RAB31, TBX20, BICDL1, GOLGA8J, WWC1,
SNAP91, CFAP47, CEBPA, CD300C, ZFP69, WDFY4, PDE7B, AKR1E2, PTGDS, ZNF469, TOR4A, COL15A1, LGALS9, BEX4, BPI, LPL, CARD10, SIAE, EXO5, TCEAL2, TRPC1, TCF15, MYL9, CLTCL1, ADGRB3,
USP11, PLOD3, CCL2, SLPI, ZNF536, NOMO1, B3GNT8, SMAP2, VPS35L, ADAMTS2, FNDC3B, DEFB1, HYI, F13A1, SH2D4A, CC2D1B, KIR3DL2, SKIDA1, TIMP1, MS4A4A, MPO, ATXN7L1, PIWIL4, FECH, SIRPB1,
TET1, SYT6, GOLGA1, SLC22A16, PGR, RAB13, CX3CR1, LMNA, NEGR1, SLC16A3, TCN1, CCNB3, INHBB, PCDHGA5, PRR14L, PCLO, PLCB2, BEX2, TCF23, CNN2, NCAM2, MTX3, TBX18, P2RY2, EFCAB14,
GLB1, ZSCAN23, MOCS1, SDSL, DOP1B, AOC1, PIR, ZFP36L2, SLC2A5, PYCARD, SERPINB2, MCOLN2, C1orf50, GAREM2, CD4, MLNR, LPIN3, PDLIM4, BARX1, TGOLN2, TRIQK, NCF2, ZNF285, IL17RA, ROS1,
FCGRT, TSPAN2, GPR160, PVR, FBP1, VASP, B3GNT7, ERC2, PSEN1, TAC4, PRSS16, MYO6, TMEM47, DCAF12L1, HNMT, DTX3, MESP2, ELANE, TMEM144, TAGAP, CEBPD, CHI3L1, STAC, FNDC10, COL23A1,
RNF166, TMOD1, TSPYL5, CD300LF, PCDHB16, TACR1, F3, DMXL2, MAP3K7, TDRD5, STXBP2, PYGL, NF1, CARD9, EXD2, MAN2B2, SLC6A4, APBA2, IL6R, TRIM59, CHEK2, CTSH, CCNA1, RUFY4, ITGAV,
PDE9A, AIG1, GPC3, YBX3, GPR37, OTX1, PIP4K2C, RLF, CA2, GLIPR2, FZD9, CBX7, OPLAH, FOXF1, GPR27, MEGF10, NPTX1, MIMS2, IDS, PIKFYVE, UNC5C, CORO1A, CD302, GLRB, HCK,
PCDHB8, ERMP1, AGTRAP, ST3GAL3, SEC16A, PXDC1, GAS2L1, ATRN, IGF2BP2, DNAH8, ZNF684, H1-0, ANOS1, NCAPG, DMRTA2, ZNF354C, EPOR, PARP8, SRGN, PLAC8, DZIP1, DCBLD1, GJD3, B3GALNT1, SH3BP2,
DENND1C, SEZ6L2, TMEM168, CATSPER1, LRP8, SMC1B, WDR91, SLC15A3, PPIC, P3H3, KITLG, KLRG2, MSX2, ENTPD7, SPATC1, GPR162, CTSZ, NUDT16, PDK4, ARHGEF3, VIT, PRRG1, MS4A6A, ZNF512B, NR2F1,
PPIH, SRXN1, POPDC1, SLC75A1, MED8, TMEM116, TLR2, PRDM6, ITGAX, PTPRK, TMEM255B, NKX3-2, NKX6-1, FABP4, EMC10, LAMP2, PDPN, DZIP1L, HSPA4L, TMEM185B, TIMP3, S100A4, HPSE, SMIM10L2B, PRDM5,
ZBTB47, DUSP3, DYNLT5, PLXDC2, CYBA, P2RY6, SFRP1, RELL2, BANK1, SH3BGRL2, NHSL2, TRIT1, CAMSAP3, ICA1, TRIM46, TMEM87B, PRLR, CYP2U1, PLPPR3, MOXD1, SIGLEC9, LGALS1, CD84, P2RY1, CD99,
NPTX2, MILR1, FOXD1, FUT4, SMIM29, SLC35D2, SLITRK4, PCDH20, SLC6A8, QPCT, PLPP6, WDFY2, VAX2, MS4A3, GPNMB, MGA, WDR35, CDA, SQOR, PGAP4, WDFY3, LHX2, PLAGL1, TCEAL4, AIF1,
MRI1, SERPINF1, WWC2, ZNF467, FMO5, ACD, SOBP, WNT6, PPIE, SUMF1, CTSD, RUNX3, SEMG1, PKIB, SFTPD, CD300LB, PRSS36, LYZ, ERMAP, SNX9, SCAMP5, LACTB2, SERPINA1, CAPN2, MT1E,
ZNF697, ZNF438, SPATA31F3, NELL2, HOXA11, GPC4, TACC1, C1RL, CLDN9, CTSS, IFI27L2, CCL23, HOMER2, PRRG4, ADGRG6, ADSS1, AGPAT2, PERP, CRABP1, PLCG2, ELF4, PRTN3, PLBD1, ZYG11A, ADAM15,
KIF17, XRRA1, PPT1, CCDC91, RAB39A, ADGRL3, CTSG, TMT1B, BACE1, SNX10, TMEM170B, FUCA2, TPBG, PLEKHG4, SLC35A1, DNPH1, EPS8L3, LTBR, CSF3R, GIMAP5, TRPM4, EVPLL, GABARAPL1, GRAMD2B, DOCK8,
CTSL, C3orf80, GRIA3, HOXA13, DNAJC1, SPAG1, WNT7B, IGFBPL1, BASP1, SATB2, RNF175, LCNL1, GATA2, HTATIP2, DCAF12L2, RIOX2, SERTAD3, ZBTB46, CD244, AGMAT, PTPRF, BEND7, PRKCSH, DSC3, ARID3A,
DPYD, NKX2-4, TMEM176B, TREM2, ACCS, LURAP1L, MCOLN3, BEX3, GALNT12, OSR2, POGLUT3, MAPK15, BTC, CNRIP1, MRC2, CPQ, ZNF804A, ELAPOR2, RNLS, VWDE, C11orf21, ST3GAL6, CLEC12A, RPP25, DEUP1,
H2AJ, C2CD2, LSP1, IQSEC2, SLC45A4, TCEAL9, MCTP1, ZNF367, COL9A2, IPCEF1, DOK2, PECAM1, PBDC1, ZXDA, PROK2, ZDHHC21, KCNAB2, ZNF83, ACP3, MLC1, MMP1, TPCN1, GAA, IQGAP3, IL1RN,
RGS18, RNASEH1, QPRT, TENT5A, DAB2, CCNO, FLT4, CD300A, OTULINL, FHIP1B, ZNF662, SDC2, STAC3, PWWP2B, TMIGD3, CFAP184, THEM4, ADA2, CHST13, S100A8, SECTM1, RNF146, TSHZ3, IFNGR1, PCDHB6,
QSOX1, IRF8, C1orf115, POU4F2, PGM3, ZNF274, EMID1, HEATR5B, MICOS10-NBL1, ERI2, IGFBP3, PIEZO2, PPP1R12B, COL24A1, ECEL1, MYH14, VSIR, TLE3, SP100, NECAB2, APOBR, DMRT2, SHC2, SLC67A1, KCNE3,
AGXT, RNF217, CEACAM4, TCF24, TRIM36, BAZ2B, TTC38, CELSR1, NIPAL3, PRSS12, COL18A1, MRAS, GOLGA2, CAP1, MICAL2, CRACDL, GPR55, DMRT3, ITPRIPL2, LANCL3, ARHGEF39, ZBTB7B, LY86, CEBPE, ZBTB43,
THBD, SAMHD1, SDC3, KCND2, PENK, CD33, MAGEA4, TEAD1, GRN, KLHDC7B, ACOX3, TDRD7, GIMAP6, KIAA0232, NEBL, CCR2, MSRB3, ANKRD44, ZNF292, RASSF4, CCDC112, SIRPA, RTL8A, PITX2, HEYL,
CYBB, KCNH8, CD180, SLC25A27, PRAME, RNASET2, HOMER3, CRISPLD1, SMIM3, CACNA2D3, ACVRL1, PTGR1, RENBP, CRYZL2P-SEC16B, ZNF366, SPATA32, TYROBP, CD55, OSTM1, P3H1, AFF3, CD276, KIT, ANKRD55, HS6ST2,
WDR1, ZNF239, ZNF597, SEMA4A, KCNC3, ZBTB38, ZNF221, RNASE3, NAP1L3, EGFL7, SLCO3A1, LGALS3, ARMCX1, VWA5A, GIMAP8, PLA2G7, OR2W3, CDC42EP1, CEP295, PARVG, CEACAM6, C1orf21, JAK2, A4GALT, BCL2L2,
SLC36A1, TEP1, GRK1, HENMT1, KRTCAP2, SPI1, PCOLCE2, ACSS3, ARAP3, DST, CLEC11A, BMP8B, BSG, PCDHAC2, WLS, PLBD2, IRX3, VAMP8, ERLIN2, PANX2, ARHGAP9, EFCC1, FCHO2, SIRPB2, ITGB2,
PDIA5, KCNK2, TIFAB, MAP3K21, NBPF4, SULT1A1, GIPC3, GIMAP1-GIMAP5, SYNGR1, PAQR8, ADGRG5, C5orf63, SLAMF9, LEKR1, STARD8, GK5, C1orf226, SLC1A1, ITPRID2, MAGEB2, SKAP2, FNBP1L, ZBED11, PLB1, LILRB4,
MLH3, TMEM154, SLC35A4, ASGR2, FRY, RIPK3, AMIGO2, NXF3, FYB1, NIBAN1, TMED9, RXFP1, PGAP1, MYO1G, CD1D, APOC2, ATP6V1B2, FAM124B, ARHGAP26, MEOX2, MMP19, RAB7B, C1GALT1C1L, POLD4, MYO1F,
TLR6, PLD3, ONECUT2, PNMA6A, XAGE1A, MCEMP1, SLC25A43, IRAG1, GYG2, ABCD1, TWIST1, TBX4, GALP, BIN2, CPNE8, NFYC, GPAA1, CYP1B1, NTSR1, NEUROG3, CIROZ, TMEM37, ADGRE5, CLDN23, TLX3,
IL1RAP, ATP8B1, SDCBP, THAP10, SYDE2, TBC1D12, DKK2, CDC42BPB, TBX2, GTSF1, STXBP5, STX11, HNF4G, P4HB, MNX1, DENND1B, ALDH3B1, SIGLEC12, PRKAR2B, SNX33, SDK1, SDC4, CAVIN3, UBLCP1, EMILIN3,
IRF5, NUDT18, MYOF, EN2, TMEM158, MGST1, GRIN2D, STBD1, OSBPL5, SMIM10, SIRPD, BLVRA, C5, SLC22A17, RGPD1, MFSD2A, HCLS1, PDLIM5, ATP8B4, UNC13B, ASPHD1, DDX60L, MFSD1, MEIOB, ASCL2,
CCDC27, MRS2, RIMKLA, EPN2, TMTC1, DNAJC5B, NEXMIF, GSTM3, RSPO1, GNA14, TCHH, CD109, OVOL2, KCNK5, ITPR1, LPAR1, SLC2A4RG, DHRS9, TDRD10, SLC27A3, EOMES, COTL1, LDHD, DDOST, ATOH8,
KIF26B, COL6A1, LGALS8, PPP1R26, SERPINB1, PHLDA2, TBC1D9, SLC43A3, GBA1, PTGES3L, STING1, IL18, SLCO1B1, SMIM1, PLD4, CREG1, ARMH1, SHTN1, NIPAL2, TMEM51, DENND4B, OLIG2, ARMCX4, SAMSN1, UQCC2,
SEC16B, AHI1, PCDH8, BEGAIN, ZNF141, KDM4A, HSPB7, EMILIN2, S100A11, G0S2, HOXA10, NUDT14, CLSTN2, S100A9, MAP10, IQCE, CES1, SGMS2, DHCR24, PLA2G4A, CXCL12, PHIP, ENPP4, SOCS3, PARVA,
FAM241B, MTARC2, RAB3D, HEBP2, KLRF1, TMEM59, GGACT, APLP2, AHNAK, ZNF594, SLX4, PTPMT1, S100A12, HGSNAT, EEF1AKMT1, C1orf53, GPR85, ROGDI, CAV1, SIGLEC7, TET2, ZNF441, PDE3B, S100A6, ENPP5,
WDR49, NBPF6, NAT8, CDO1, CAMK1, ATPAF1, ARPIN-AP3S2, SP9, XPNPEP1, PTPRJ, PPCS, ZIC5, CTSB, CD37, NXPE3, AZU1, FAM114A1, CBR1, YBX1, CD163L1, AGAP9, RHOU, GGT7, PRKAR2A, ADGRA2,
AHR, NRIP3, EML5, POU4F1, GOLGA8R, SLC66A1, NCSTN, FOXP2, CD93, SMPDL3A, SLC25A37, HOXA9, C8orf44-SGK3, S100P, ZNF691, MARCO, DEMA1, RFX8, CXCR3, YIPF1, NFE2, MEGF6, KHDRBS2, RAB32, MTARC1,
RNASE2, RGCC, ABCA3, PARM1, HOXB3, TBC1D8, RTL8B, MNDA, ATF7IP2, CGNL1, MICAL1, TMEM121B, SLC16A5, IL13RA1, MSL3B, MGST2, PROS1, NKD1, SERPINI2, CXCL1, ALX1, CALHM6, KLHDC8B, FUT7, OAF,
GSE1, SPART, SNX14, OS9, NLRP3, ADAP2, MS4A7, PABPC4L, NAPRT, WDFY1, TBX3, GLMP, SLC40A1, PRXL2C, RBP4, ZNF619, S100A10, MPPE1, NPTXR, HYAL3, KCNQ1, CLIC1, CMYA5, ZFP92, MYCL,
SMPD1, PSTPIP1, SLC38A10, CYP2S1, NINJ2, ALCAM, GOLGA8Q, CCR1, MAP3K6, ITGAL, ARX, DNAJA4, CTSA, FIG4, LPAR4, RASAL2

Gene set: GSE120612 6 V 1 ETOPOSIDE HUMAN
Study: GSE120612
